Organism: Homo sapiens
Source: Enrichr library LINCS L1000 Chem Pert
Set type: genes differentially expressed after treatment with a drug or compound
Resource: https://clue.io/

Up-regulated or higher (37):
BST2 TUBA1A AKR1C1 TCF4 GOLGA8A ACKR3 AKR1C3 ETFB KDM5B TXNIP SELENBP1 HLA-DMA NQO1 FOXO4 YPEL5 SLC12A2 ATP9A SULT1A1 DDIT4 VGLL4 ABCC1 PLXND1 HLA-DQB1 PIR ORAI3
IFITM1 LOC100272216 FTH1 ARHGEF40 SCD ALCAM GJA1 ALDOC LDLR HLA-DQA1 COMT PBXIP1

Down-regulated or lower (34):
- ANP32E (acidic nuclear phosphoprotein 32 family member E)
- BCL2 (BCL2 apoptosis regulator)
- CBR3 (carbonyl reductase 3)
- CCNA2 (cyclin A2)
- CDC20 (cell division cycle 20)
- CDC25A (cell division cycle 25A)
- CDK1 (cyclin dependent kinase 1)
- CEP55 (centrosomal protein 55)
- CRK (CRK proto-oncogene, adaptor protein)
- CTPS1 (CTP synthase 1)
- FABP5 (fatty acid binding protein 5)
- FOSL1 (FOS like 1, AP-1 transcription factor subunit)
- GINS1 (GINS complex subunit 1)
- GINS2 (GINS complex subunit 2)
- HERC5 (HECT and RLD domain containing E3 ubiquitin protein ligase 5)
- ITGA6 (integrin subunit alpha 6)
- KLF4 (KLF transcription factor 4)
- MALL (mal, T cell differentiation protein like)
- MCM3 (minichromosome maintenance complex component 3)
- MCM7 (minichromosome maintenance complex component 7)
- NIBAN1 (niban apoptosis regulator 1)
- NPY (neuropeptide Y)
- PBX3 (PBX homeobox 3)
- PCSK1 (proprotein convertase subtilisin/kexin type 1)
- PLBD1 (phospholipase B domain containing 1)
- PLPBP (pyridoxal phosphate binding protein)
- PPAT (phosphoribosyl pyrophosphate amidotransferase)
- PRIM1 (DNA primase subunit 1)
- RAD23B (RAD23 nucleotide excision repair protein B)
- SERPINE1 (serpin family E member 1)
- SERPINE2 (serpin family E member 2)
- SLC43A3 (solute carrier family 43 member 3)
- SUV39H1 (SUV39H1 histone lysine methyltransferase)
- ZWINT (ZW10 interacting kinetochore protein)

Gene set: LJP006 MDAMB231 24H-fostamatinib-10
